# BRD-K27737647_-666_MCF7_6.0_h_10.0_um

Organism: Homo sapiens
Source: Harmonizome dataset LINCS L1000 CMAP Signatures of Differentially Expressed Genes for Small Molecules
Set type: small molecule perturbation
Association: gene-small molecule associations by differential expression of gene following small molecule perturbation
Measurement: gene expression by L1000 assay

Increased expression (38):
- 1060P11.3
- ACLY (ATP citrate lyase)
- AGTR1 (angiotensin II receptor type 1)
- AKR1C3 (aldo-keto reductase family 1 member C3)
- ALDOC (aldolase, fructose-bisphosphate C)
- BEX3 (brain expressed X-linked 3)
- BTN3A2 (butyrophilin subfamily 3 member A2)
- CD59 (CD59 molecule (CD59 blood group))
- CHAC1 (ChaC glutathione specific gamma-glutamylcyclotransferase 1)
- CLIC3 (CLIC family member 3)
- CLIC4 (CLIC family member 4)
- CLU (clusterin)
- CXCL5 (C-X-C motif chemokine ligand 5)
- CYP51A1 (cytochrome P450 family 51 subfamily A member 1)
- DDIT4 (DNA damage inducible transcript 4)
- DHCR24 (24-dehydrocholesterol reductase)
- DHCR7 (7-dehydrocholesterol reductase)
- DUSP5 (dual specificity phosphatase 5)
- DUSP6 (dual specificity phosphatase 6)
- FADS1 (fatty acid desaturase 1)
- FASN (fatty acid synthase)
- FDFT1 (farnesyl-diphosphate farnesyltransferase 1)
- FOXO3 (forkhead box O3)
- HMGCR (3-hydroxy-3-methylglutaryl-CoA reductase)
- HMGCS1 (3-hydroxy-3-methylglutaryl-CoA synthase 1)
- IDI1 (isopentenyl-diphosphate delta isomerase 1)
- INSIG1 (insulin induced gene 1)
- LDLR (low density lipoprotein receptor)
- LSS (lanosterol synthase)
- MAP7 (microtubule associated protein 7)
- MSMO1 (methylsterol monooxygenase 1)
- NPY1R (neuropeptide Y receptor Y1)
- SCD (stearoyl-CoA desaturase)
- SFN (stratifin)
- SLC2A6 (solute carrier family 2 member 6)
- SLC39A6 (solute carrier family 39 member 6)
- SQLE (squalene epoxidase)
- TRIB3 (tribbles pseudokinase 3)

Decreased expression (25):
ALOX5AP, CLDN10, COL6A3, DPYSL3, EPHA3, FAIM, IGFBP5, LPAR6, LYZ, MAPK13, MGP, MMP12, NID2, NR2F1, PAEP, PCK1, PEG3, PLBD1, PMM2, PTGIS, RIDA, SRGN, ST6GAL1, TSEN2, TSPAN12
